Striatum RNA M24 Module (Darkgrey) PMID26900923
Mus musculus, Enrichr library HDSigDB Mouse 2021

Study: PMID:26900923
Set type: gene signatures collected for Huntington's disease research
Resource: https://www.hdinhd.org/

Genes (193):
Scn5a Ecel1 Grhl1 Otp Scgn Vat1 Crh Grpr Tmem215 Col6a1 Gal Magel2 Rimklb Pdzrn4 Moxd1 Cartpt Hcn1 Lbhd2 Prlr Pcdh8 Gabrq Ern2 Sstr1 Dlk1 Nnat
Gaa Tnfrsf8 Doc2a Epha5 Plcz1 Cyp26b1 Stk32b Samd7 Dtx4 Adcy2 Atp2b4 Optc Chrna2 Rtl9 Fhl1 Cadps2 Coq8b Plxnc1 Dio3 Pth2r Nog Lhx6 Gpc3 Pnma3 Unc5d
Ucn3 Rwdd2a Il31ra Sh2b2 Tmem200a Zfp57 Samd3 Impact Cbln4 Gucy2f Scn10a Nectin2 Sytl4 Pnck Grb10 Cgn Mboat7 Baiap3 Chodl Trpc4 Esr1 Gabre Chrna10 Gpr50 Megf6
Arhgap6 Shisal2b Tert N4bp2l1 Brs3 Ntsr1 Ahi1 Lypd1 Gck Elfn1 Rps15a Celf6 Sema4f Glp1r Hcrtr1 Usp51 Adcyap1r1 Mc4r Npy2r Ebf4 Plxna3 Hap1 Upk1b Ptpru Zan
Klhdc8b Arl10 Tmem26 Glra3 Wdr6 Tmem132e Nts Pcdh18 Otof Rxfp3 Ttc39c Tmie Atg9b Pde11a Nrp2 Ndn Calcr Slc7a3 Gabrg1 Hpcal1 Adrb3 Hrh1 Panx1 Trhde Rassf10
Trim62 Ntn1 Cstf2 Cpne6 Gprin2 Tmem130 Fbxo10 Sidt1 Prr36 Prmt2 Sphkap Slc1a6 Ngb Gabra5 Gpx3 Zcchc12 Skor1 Htr1a Rxfp2 Pde1a Top1mt Ndst4 Rsph9 Usp27x F2rl2
Syn2 Atp2c2 Lrrn4 Fxyd6 Kcnc4 Gpr101 Sema3c Kcng2 Aldh3b2 Scml4 Arhgap36 Irs4 Ankfn1 Mdga1 Cadm1 Cntnap4 Celf4 Lrp8 Usp11 Prkg1 Plcxd3 Igsf10 Thsd7b Rasal1 Nynrin
Susd2 Sdk1 Kcnj5 Iqsec3 Cabp7 Rasgrf2 Peg10 Pcsk4 Olfm4 Dgkk Esr2 Slc39a6 Trhr Tcerg1l Slc35f4 Mab21l2 Crhr2 Chrm5
